Organism: Homo sapiens
Source: Harmonizome dataset Tahoe Therapeutics Tahoe 100M Perturbation Atlas
Set type: drug perturbation
Association: gene-drug perturbation associations by differential expression of gene following drug perturbation
Measurement: gene expression by RNA-seq

Increased expression (100):
NDRG1, SMAD3, SAMD4A, FNDC3B, TGM2, APLP2, ITGA2, SLC2A1, LOC112694756, MCL1, FHIP1A, MYH9, APP, BACE2, PPARD, PFKFB3, FLNB, MYO1E, ASPH, DOCK5, AGRN, FLNA, TRIO, KANSL1, PTPN14,
DTNA, GPRC5A, HSPG2, ITGA3, CLMN, WWTR1, SPTBN1, PATJ, ACTG1, DSCAM, MAML2, P4HB, HPCAL1, ERRFI1, RAD51B, AKAP13, MT2A, ANO6, SLTM, TMEM51, HSPA8, DUSP5, YEATS2, NOTCH2, PLEC,
LPP, PFKP, CDCP1, BNIP3, NCOR2, BRD2, LAMA4, PDZD8, MACF1, LASP1, BCL2L1, ANXA11, ARHGAP26, FNIP1, DCBLD2, SPAG9, NIBAN2, JUP, RERE, GBE1, LAMA5, ACTN1, SDC4, DST, RAPGEF2,
DYNC1H1, RNF213, SFPQ, MYO5B, PRPF38B, CMIP, SNAPC1, SEMA4B, SMYD3, APOL1, HSP90AA1, GSK3B, PRELID2, SLC35F5, GRB10, KDM6A, MYOF, HIVEP2, KIAA1217, TMBIM6, ACTN4, RPL3, RBM47, FAM3C, EGR1

Decreased expression (100):
- PTMA (prothymosin alpha)
- HSPA5 (heat shock protein family A (Hsp70) member 5)
- MMP7 (matrix metallopeptidase 7)
- ERO1A (endoplasmic reticulum oxidoreductase 1 alpha)
- TMSB10 (thymosin beta 10)
- CP (ceruloplasmin)
- WSB1 (WD repeat and SOCS box containing 1)
- S100A6 (S100 calcium binding protein A6)
- HSP90B1 (heat shock protein 90 beta family member 1)
- ATP1B1 (ATPase Na+/K+ transporting subunit beta 1)
- CD55 (CD55 molecule (Cromer blood group))
- EIF1 (eukaryotic translation initiation factor 1)
- TPT1 (tumor protein, translationally-controlled 1)
- B2M (beta-2-microglobulin)
- FTL (ferritin light chain)
- COXFA4L3 (cytochrome c oxidase associated subunit FA4L3)
- H1-0 (H1.0 linker histone)
- IFI27 (interferon alpha inducible protein 27)
- VIM (vimentin)
- RAB1A (RAB1A, member RAS oncogene family)
- TSC22D2 (TSC22 domain family member 2)
- IGFBP3 (insulin like growth factor binding protein 3)
- LMO7 (LIM domain 7)
- HNRNPU (heterogeneous nuclear ribonucleoprotein U)
- MT1X (metallothionein 1X)
- PDIA3 (protein disulfide isomerase family A member 3)
- NAMPT (nicotinamide phosphoribosyltransferase)
- GARS1 (glycyl-tRNA synthetase 1)
- IER3 (immediate early response 3)
- KDM5B (lysine demethylase 5B)
- F3 (coagulation factor III, tissue factor)
- ITGA6 (integrin subunit alpha 6)
- TMSB4X (thymosin beta 4 X-linked)
- RPS24 (ribosomal protein S24)
- SLC38A1 (solute carrier family 38 member 1)
- ISG15 (ISG15 ubiquitin like modifier)
- UBC (ubiquitin C)
- USP3 (ubiquitin specific peptidase 3)
- AHNAK (AHNAK nucleoprotein)
- GNAS (GNAS complex locus)
- RPS8 (ribosomal protein S8)
- CALM2 (calmodulin 2)
- HIF1A (hypoxia inducible factor 1 subunit alpha)
- ANXA2 (annexin A2)
- LY6E (lymphocyte antigen 6 family member E)
- RPS6 (ribosomal protein S6)
- CSTB (cystatin B)
- MARCKS (myristoylated alanine rich protein kinase C substrate)
- RPL34 (ribosomal protein L34)
- EREG (epiregulin)
- S100A11 (S100 calcium binding protein A11)
- RPL35A (ribosomal protein L35a)
- PDIA6 (protein disulfide isomerase family A member 6)
- TMEM123 (transmembrane protein 123)
- DSG2 (desmoglein 2)
- BCAT1 (branched chain amino acid transaminase 1)
- ZFP36L1 (ZFP36 like 1 zinc finger CCCH-type)
- RBM39 (RNA binding motif protein 39)
- RPL23 (ribosomal protein L23)
- IRF2BP2 (interferon regulatory factor 2 binding protein 2)
- S100A10 (S100 calcium binding protein A10)
- IFI6 (interferon alpha inducible protein 6)
- MAP1LC3B (microtubule associated protein 1 light chain 3 beta)
- PRRC2C (proline rich coiled-coil 2C)
- RPLP1 (ribosomal protein lateral stalk subunit P1)
- TOP2A (DNA topoisomerase II alpha)
- RIOK3 (RIO kinase 3)
- GAPDH (glyceraldehyde-3-phosphate dehydrogenase)
- FAM162A (family with sequence similarity 162 member A)
- QKI (QKI, KH domain containing RNA binding)
- BZW1 (basic leucine zipper and W2 domains 1)
- FTH1 (ferritin heavy chain 1)
- SYNE2 (spectrin repeat containing nuclear envelope protein 2)
- PARD3 (par-3 family cell polarity regulator)
- S100P (S100 calcium binding protein P)
- SH3KBP1 (SH3 domain containing kinase binding protein 1)
- EPCAM (epithelial cell adhesion molecule)
- HILPDA (hypoxia inducible lipid droplet associated)
- IFI16 (interferon gamma inducible protein 16)
- MARCHF6 (membrane associated ring-CH-type finger 6)
- CLINT1 (clathrin interactor 1)
- STAU1 (staufen double-stranded RNA binding protein 1)
- TPI1 (triosephosphate isomerase 1)
- NPEPPS (aminopeptidase puromycin sensitive)
- PDE4D (phosphodiesterase 4D)
- PDIA4 (protein disulfide isomerase family A member 4)
- PABPC1 (poly(A) binding protein cytoplasmic 1)
- CANX (calnexin)
- TPM4 (tropomyosin 4)
- RPS27A (ribosomal protein S27a)
- TOP1 (DNA topoisomerase I)
- UBE2B (ubiquitin conjugating enzyme E2 B)
- SLC25A36 (solute carrier family 25 member 36)
- NPM1 (nucleophosmin 1)
- KRT19 (keratin 19)
- PJA2 (praja ring finger ubiquitin ligase 2)
- RPL36A (ribosomal protein L36a)
- NFE2L2 (NFE2 like bZIP transcription factor 2)
- ARID4B (AT-rich interaction domain 4B)
- YWHAB (tyrosine 3-monooxygenase/tryptophan 5-monooxygenase activation protein beta)

Gene list: Dimethyl fumarate_CFPAC-1
Dimethyl fumarate perturbation in CFPAC-1 cell line (Tahoe Therapeutics)
